Organism: Homo sapiens
Source: CM4AI KOLF21J CRISPRi Gene Perturbation Atlas, Harmonizome

Up-regulated genes (260):
TMEM86A, CIMIP6, SH3TC2, SULT1A2, ZNF575, C1orf141, LANCL3, ETNPPL, LOC124903372, LGR6, LYSMD4, TNS2, MS4A5, VIT, KCNJ8, RIBC1, PDE1B, SLC16A6, VANGL2, CNTN6, FAIM2, IL17REL, SLCO2B1, CHRNA10, FAM186B,
KCNK7, HCN1, H2BC8, ARGFX, DTHD1, MAP10, CCDC198, KCNK12, AQP7, RAB36, SLX1A, COL6A6, TSR3, OXER1, ADRB2, ZNF774, ANKRD62, ABCD4, GNB2, KLF1, SLC14A1, SMKR1, RAB22A, BTG4, FBXL3,
UNC93A, WSB1, OPTC, AKAP14, PCDHB3, SSUH2, ARMS2, VWC2L, LOC124901449, CERS3, HEY1, SIRT3, PNLIPRP2, TNN, CRIP2, AGBL1, SPATA20, CYP2J2, ADRA1A, LYPD5, MUC16, AKAP1, H2BC14, RHOV, TBL3,
DALRD3, CXorf58, GLRA3, ANKRD33, SFN, SPEF1, LMOD2, LYST, LRRC63, S100A12, SLC13A5, ZNF222, CHRNG, PPEF2, ZNF624, TTC29, ODAD3, SCRN3, PGA5, SOX1, NOX3, SCN1B, SLC39A4, XK, FGF8,
CRTAC1, HAP1, NCCRP1, MR1, ACTG2, TXLNA, DNAH2, RBM24, IL18RAP, FAM131C, EOMES, LDB3, OR10AG1, IFITM10, INSRR, PPP1R14C, CDH15, MCOLN3, TULP3, ADTRP, SMIM29, CFAP53, NLRP1, CCDC163, MROH6,
ZFP92, NFKB1, SERPINE1, ST18, GNMT, IL17RB, ZDHHC11B, SEMA3G, UBE2J2, DIO1, RIPPLY2, HBZ, BTNL9, IRAK2, MINAR2, ZFPL1, PHYHIP, FZD1, ELAVL3, IL10RA, CLCN1, RARS2, SCTR, OR51I2, PAX6,
TSSK3, TMIE, SP6, SYCP1, SSTR5, ADAP1, GHDC, VCX2, RSPH1, SMIM38, SDSL, SPRED2, LRIG1, CHGB, CLEC4G, ACOT12, SIM1, PPP1R16B, COQ2, MYOT, CA13, CPT1B, SIGLEC11, CD48, IRX3,
TBC1D3I, NANP, VSTM1, C6orf58, FCRLB, PDF, ALX3, ZIC4, TCIM, FKBP1C, CIMAP1B, MYOCOS, RNASEL, DES, LRRC10B, IGSF6, GLYCTK, MATN4, ARRDC2, KCNK9, SERPINB2, ROBO4, TEKTIP1, KDM2A, FLRT3,
ENTPD2, CCNO, OR2A5, STAP1, TAF13, GABRB1, PROC, APOB, RUNDC3B, B4GALNT2, IAPP, CBLN3, LIX1, BAK1, C4orf50, PDPR, CCR7, SLITRK1, ISL1, ZNF446, ITGAL, MYOC, CIMAP2, DCUN1D2, RGPD6,
PENK, USP5, TBC1D3L, CX3CR1, FKBP6, PROZ, NLGN3, APOH, USP17L7, SERPINA6, DDX43, NAP1L5, EGFLAM, IL37, FOXO4, ARFRP1, NXPH3, IER5L, TNFRSF19, SMIM45, GLIS1, NTN5, ZDHHC18, ITIH2, HDHD5,
TNFSF18, COL9A2, LRRC72, PPP1R3C, IRF7, IRX1, PRSS53, PCDHB12, GPRC5D, CRHR2

Silenced gene: THG1L
